Organism: Homo sapiens
Source: Harmonizome dataset LINCS L1000 CMAP Chemical Perturbation Consensus Signatures
Set type: small molecule perturbation
Association: gene-small molecule associations by differential expression of gene following small molecule perturbation
Measurement: gene expression by L1000 assay

Increased expression (2):
- GNA11 (G protein subunit alpha 11)
- ZCCHC2 (zinc finger CCHC-type containing 2)

Decreased expression (2):
- KLHDC2 (kelch domain containing 2)
- RABGAP1 (RAB GTPase activating protein 1)

Set: debrisoquine
